# CPC006 PC3 24H-emetine dihydrochloride hydrate (74)-0.63

Organism: Homo sapiens
Source: Enrichr library LINCS L1000 Chem Pert
Set type: genes differentially expressed after treatment with a drug or compound
Resource: https://clue.io/

Up-regulated or higher (26):
- NPR2 (natriuretic peptide receptor 2)
- HOXA10 (homeobox A10)
- ARHGAP35 (Rho GTPase activating protein 35)
- GOLGA2 (golgin A2)
- DNAH17 (dynein axonemal heavy chain 17)
- HSPH1 (heat shock protein family H (Hsp110) member 1)
- HTR3A (5-hydroxytryptamine receptor 3A)
- CACNA1I (calcium voltage-gated channel subunit alpha1 I)
- DKK3 (dickkopf Wnt signaling pathway inhibitor 3)
- FBXO9 (F-box protein 9)
- URI1 (URI1 prefoldin like chaperone)
- ATP5MJ (ATP synthase membrane subunit j)
- MELK (maternal embryonic leucine zipper kinase)
- DYNC1I1 (dynein cytoplasmic 1 intermediate chain 1)
- DDX6 (DEAD-box helicase 6)
- KCNK1 (potassium two pore domain channel subfamily K member 1)
- PYGL (glycogen phosphorylase L)
- EN1 (engrailed homeobox 1)
- TCERG1 (transcription elongation regulator 1)
- HOMER2 (homer scaffold protein 2)
- SPEN (spen family transcriptional repressor)
- KLHL21 (kelch like family member 21)
- DLGAP4 (DLG associated protein 4)
- HIF1AN (hypoxia inducible factor 1 subunit alpha inhibitor)
- JPT2 (Jupiter microtubule associated homolog 2)
- CACNG4 (calcium voltage-gated channel auxiliary subunit gamma 4)

Down-regulated or lower (54):
SCCPDH, ZBED8, CHRDL1, GRM4, CD80, CCND1, CIAPIN1, CLEC1B, EP400, ALDH9A1, CDHR1, BCKDHB, TSPAN3, BARX2, CBFA2T2, DDX27, CMKLR1, HBEGF, ASB8, ALDOA, GAPDH, ASB4, CFAP410, ALDOB, NAXD,
GPD2, CCL8, AICDA, CRTAP, NOTCH1, C1orf56, ALPG, CACYBP, IGLV2-23, CA12, EPOR, CHST5, STAMBP, CLTA, CIZ1, TRIM2, GSDME, COPB2, ERLIN1, MBNL2, FBXW10B, DNAJC9, RMC1, HRH3, CEP97,
IGFALS, GABRP, CCDC144A, AKAP1
